Organism: Homo sapiens
Source: Enrichr library LINCS L1000 Chem Pert
Set type: genes differentially expressed after treatment with a drug or compound
Resource: https://clue.io/

Up-regulated or higher (25):
- CREB3L1 (cAMP responsive element binding protein 3 like 1)
- ARG2 (arginase 2)
- DAG1 (dystroglycan 1)
- SLC25A46 (solute carrier family 25 member 46)
- DPT (dermatopontin)
- DUSP7 (dual specificity phosphatase 7)
- CAPN1 (calpain 1)
- COX5A (cytochrome c oxidase subunit 5A)
- LYRM1 (LYR motif containing 1)
- ASCC3 (activating signal cointegrator 1 complex subunit 3)
- FOXO3 (forkhead box O3)
- CARHSP1 (calcium regulated heat stable protein 1)
- BHLHE40 (basic helix-loop-helix family member e40)
- MELK (maternal embryonic leucine zipper kinase)
- NYX (nyctalopin)
- HOXA11 (homeobox A11)
- FSTL3 (follistatin like 3)
- AMACR (alpha-methylacyl-CoA racemase)
- AHNAK (AHNAK nucleoprotein)
- FBP2 (fructose-bisphosphatase 2)
- LOXL1 (lysyl oxidase like 1)
- ATG9A (autophagy related 9A)
- CDC40 (cell division cycle 40)
- JPT2 (Jupiter microtubule associated homolog 2)
- GRIN1 (glutamate ionotropic receptor NMDA type subunit 1)

Down-regulated or lower (34):
CHRNA6, SNCA, BCAT2, CDC14B, ATP6V0A1, GRID2, ARL3, CADM4, ATP6V0E1, SLC27A3, IGFALS, LAMC3, DPYD, HNRNPA3, METRN, IFNGR1, TMEM230, ENPP1, L1CAM, BAD, MYCBP2, EPHB1, APMAP, ASB4, LILRB3,
PYGL, RBM15B, ASRGL1, ACYP2, SSBP2, ATF4, NPHS1, COCH, ANK2

Set: CPC018 SKB 24H-triciribine-10.0
